PSAT1
Homo sapiens, Harmonizome dataset CM4AI KOLF21J CRISPRi Gene Perturbation Atlas

phosphoserine aminotransferase 1. This gene encodes a member of the class-V pyridoxal-phosphate-dependent aminotransferase family. The encoded protein is a phosphoserine aminotransferase and decreased expression may be associated with schizophrenia. Mutations in this gene are also associated with phosphoserine aminotransferase deficiency. Alternative splicing results in multiple transcript variants. Pseudogenes of this gene have been defined on chromosomes 1, 3, and 8. [provided by RefSeq, Jul 2013] (NCBI Entrez Gene Database, 29968)

Set type: gene perturbation
Association: gene-gene perturbation associations by differential expression of gene A following perturbation of gene B
Measurement: gene expression by RNA-seq

Increased expression (220):
PTPRC, RXFP2, NPPB, SPINK6, HCRTR1, AKR1C4, MUC6, LILRB5, ADH1B, LBP, SWI5, CARD18, SLC6A1, LRRD1, FOXD1, RLBP1, TBX20, SYCP2, SEC61G, GPR4, HLF, CD5, INHBA, PDE6C, MYOM3,
SLC9C2, TIMM8A, TRUB1, NDUFB11, IL2RA, TAS2R13, TSHZ1, CPLX4, RPEL1, ACY3, MPP4, S100A1, SOWAHB, LACTBL1, RFPL2, UBE2U, CYP4F12, BSX, C1orf146, OR1L6, COX10, SLC28A2, KCNE2, RLN3, SMCO3,
ITK, BKGD, TERB2, SHLD1, MARCHF8, HTD2, VSIR, NECTIN4, EIF2S3B, HAO2, LINGO4, AVPR1B, H2AC1, MEIOSIN, IHO1, OR9H1, SPMIP10, CIMAP1A, ZC3H11C, OR8G3, PPIAP39, IRF2-DT, NOTCH2NLB, SMIM43, H2AC4,
ANO6, IQCF1, IL1R2, PP2D1, C9, PRR4, NPFF, APOBEC1, RUNX3, SLC22A25, CBLN3, PIK3C3, STARD6, LRRC71, COX8C, FOXC1, TTR, RAB3C, CMKLR1, GPR37L1, CD70, TBX10, GATA2, PRDM7, PRG4,
SERTAD1, FXYD2, OXGR1, TREH, DOCK11, APOC2, POU2AF1, C2CD4D, GRIN3A, HOPX, DDX25, RAB40AL, C8orf88, AHCTF1, TRADD, SLC52A1, OR56A4, LCNL1, GP5, ZNF541, KCNS1, IFITM5, SCML4, MAP3K19, UGT8,
CALHM1, ZFP92, EPHA10, PTPN20, SLA, GPR150, SRCIN1, KRT39, SMPD3, ZNF835, GOLGA8M, LY6G6C, CFH, ART4, CAPSL, CSF1R, PSG3, C18orf63, NT5DC4, SMIM17, SCNN1B, BCL2A1, IP6K3, DAW1, HIGD2B,
SLC38A8, LSM8, SLC36A3, ACADL, TEX35, C6orf58, SNTN, TEX38, CD80, OR11G2, COL22A1, FLG2, KCNJ15, CYP2C19, ST18, ERVV-1, CD3E, DBI, CLEC2B, NRGN, GALNT5, RAB7B, LANCL3, UCHL5, ASCL3,
PDE10A, NR2E1, CMPK2, KRT3, DUSP26, FZD5, SMIM22, CCL27, GLYATL2, MORC1, PRF1, CSF3R, NUTM2F, CT55, NOG, ZNF724, RAPGEF4, EEFSEC, ZNF154, ANAPC7, GNB5, MRFAP1L1, SRPK1, TEAD3, FRMPD1,
SPMIP2, SIRT6, TMEM47, CYP7B1, DPP7, CEACAM1, OLFM2, ZMIZ2, DZIP1L, PABPC4, CNN1, PRKAR2B, ME3, LRRC4B, PARD3B, SLF2, EPM2AIP1, CAAP1, SMIM10L1, TMEM255B

Decreased expression (100):
- ERFE (erythroferrone)
- A4GALT (alpha 1,4-galactosyltransferase (P1PK blood group))
- IZUMO3 (IZUMO family member 3)
- E2F7 (E2F transcription factor 7)
- SPINK1 (serine peptidase inhibitor Kazal type 1)
- ZDHHC7 (zDHHC palmitoyltransferase 7)
- LMO3 (LIM domain only 3)
- SNPH (syntaphilin)
- SENP8 (SUMO peptidase family member, NEDD8 specific)
- C9orf152 (chromosome 9 open reading frame 152)
- SH3RF3 (SH3 domain containing ring finger 3)
- RGPD6 (RANBP2 like and GRIP domain containing 6)
- SRP68 (signal recognition particle 68)
- TTLL9 (tubulin tyrosine ligase like 9)
- TTLL1 (TTL family tubulin polyglutamylase complex subunit L1)
- MCPH1 (microcephalin 1)
- KCNU1 (potassium calcium-activated channel subfamily U member 1)
- PIGZ (phosphatidylinositol glycan anchor biosynthesis class Z (Gwada blood group))
- ACOT1 (acyl-CoA thioesterase 1)
- SCRG1 (stimulator of chondrogenesis 1)
- ARC (activity regulated cytoskeleton associated protein)
- C2orf72 (chromosome 2 open reading frame 72)
- XKRX (XK related X-linked)
- OR52E5 (olfactory receptor family 52 subfamily E member 5)
- AGA-DT (AGA divergent transcript)
- GPR83 (G protein-coupled receptor 83)
- HID1 (HID1 domain containing)
- ALG10B (ALG10 alpha-1,2-glucosyltransferase B)
- CYB5A (cytochrome b5 type A)
- HSF2BP (heat shock transcription factor 2 binding protein)
- IVNS1ABP (influenza virus NS1A binding protein)
- TPTE (transmembrane phosphatase with tensin homology)
- ACP1 (acid phosphatase 1)
- CBLN1 (cerebellin 1 precursor)
- ERI3 (ERI1 exoribonuclease family member 3)
- PCDHB10 (protocadherin beta 10)
- TIE1 (tyrosine kinase with immunoglobulin like and EGF like domains 1)
- EMCN (endomucin)
- FGF9 (fibroblast growth factor 9)
- RAPGEF2 (Rap guanine nucleotide exchange factor 2)
- NYX (nyctalopin)
- FIBIN (fin bud initiation factor homolog)
- EPX (eosinophil peroxidase)
- SERP2 (stress associated endoplasmic reticulum protein family member 2)
- PTGDS (prostaglandin D2 synthase)
- PIANP (PILR alpha associated neural protein)
- EPHA7 (EPH receptor A7)
- IGFBP3 (insulin like growth factor binding protein 3)
- CEBPA (CCAAT enhancer binding protein alpha)
- SMIM20 (small integral membrane protein 20)
- TNNI3K (TNNI3 interacting kinase)
- NOTCH1 (notch receptor 1)
- PSAT1 (phosphoserine aminotransferase 1)
- ANKRD2 (ankyrin repeat domain 2)
- C22orf31 (chromosome 22 open reading frame 31)
- SLC28A1 (solute carrier family 28 member 1)
- ZBTB7C (zinc finger and BTB domain containing 7C)
- NDUFAF3 (NADH:ubiquinone oxidoreductase complex assembly factor 3)
- TGM4 (transglutaminase 4)
- SLC36A2 (solute carrier family 36 member 2)
- QKI (QKI, KH domain containing RNA binding)
- SMIM29 (small integral membrane protein 29)
- CPNE8 (copine 8)
- KIFC2 (kinesin family member C2)
- PUS3 (pseudouridine synthase 3)
- MAP6D1 (MAP6 domain containing 1)
- LAG3 (lymphocyte activating 3)
- SLC20A2 (solute carrier family 20 member 2)
- TUBB2B (tubulin beta 2B class IIb)
- VAV2 (vav guanine nucleotide exchange factor 2)
- SAE1 (SUMO1 activating enzyme subunit 1)
- SEMA6A (semaphorin 6A)
- MNMIP1 (manchette microtubule inner protein 1)
- RBM12B (RNA binding motif protein 12B)
- RASL11B (RAS like family 11 member B)
- TENM2 (teneurin transmembrane protein 2)
- TFAP2E (transcription factor AP-2 epsilon)
- PPFIA1 (PPFI scaffold protein A1)
- GINS3 (GINS complex subunit 3)
- ERAL1 (Era like 12S mitochondrial rRNA chaperone 1)
- ECRG4 (ECRG4 augurin precursor)
- PIP4P2 (phosphatidylinositol-4,5-bisphosphate 4-phosphatase 2)
- TTLL11 (tubulin tyrosine ligase like 11)
- NDUFAF6 (NADH:ubiquinone oxidoreductase complex assembly factor 6)
- ZNF226 (zinc finger protein 226)
- NGEF (neuronal guanine nucleotide exchange factor)
- IGSF23 (immunoglobulin superfamily member 23)
- PAIP2B (poly(A) binding protein interacting protein 2B)
- SLC5A6 (solute carrier family 5 member 6)
- SLC12A6 (solute carrier family 12 member 6)
- C4orf50 (chromosome 4 open reading frame 50)
- ANKRD37 (ankyrin repeat domain 37)
- C16orf86 (chromosome 16 open reading frame 86)
- BBIP1 (BBSome interacting protein 1)
- DPYSL4 (dihydropyrimidinase like 4)
- APOH (apolipoprotein H)
- LRRC37A3 (leucine rich repeat containing 37 member A3)
- CHRM2 (cholinergic receptor muscarinic 2)
- GABBR2 (gamma-aminobutyric acid type B receptor subunit 2)
- TENM1 (teneurin transmembrane protein 1)
